# miR-125b overexpression GSE57627 mcf7:216

Organism: Homo sapiens
Source: Enrichr library MCF7 Perturbations from GEO
Set type: genes differentially expressed in MCF7 cells after a perturbation
Resource: http://www.ncbi.nlm.nih.gov/geo/

Up-regulated or higher (297):
ABCB7, ABCD1, ACOX1, ADRM1, AKAP1, AKR1C2, ALCAM, ANK3, ANXA4, ANXA9, AP2B1, APP, ARFGAP3, ARFGEF2, ARPP19, ASPSCR1, ATP2B4, ATP5F1E, BCAP31, BCL3, BDKRB2, BIK, BTG1, BTG3, CA4,
CAB39, CACNA1D, CALML5, CAPN2, CAST, CAT, CCDC6, CCN2, CCNC, CCNG1, CCT2, CD164, CD24, CD46, CD55, CDC40, CDH1, CDS1, CEBPB, CEBPD, CERS2, CETN2, CHKB, CITED2, CLDN3,
CLIC3, CLN3, CLPTM1, CLU, CNOT8, COIL, CPE, CPNE3, CRAT, CRIP2, CSRP1, CST3, CTSC, CTSH, CTTN, CYB5R3, CYP27B1, CYP2J2, DCXR, DPM1, DRAP1, EDN1, EEF1A2, EFNB2, ELOVL5,
ENPP1, EPAS1, EPS8, ERBB3, F11R, FAM50A, FBP1, FDFT1, FHL1, FLNB, FOSB, FOXI1, FOXO3, G3BP2, GADD45A, GALNT3, GAN, GATA4, GDE1, GLUL, GNB1, GRB2, GSTM3, H3-3B, HDAC2,
HEBP2, HECA, HGS, HIVEP2, HPGD, HS2ST1, HSPA8, ICA1, ICAM3, IDH3G, IFNGR1, IGSF3, INHBB, IRX5, ITGB4, KATNA1, KCNK5, KCNN4, KCTD3, KLF6, KRT7, KRT81, L1CAM, LAP3, LASP1,
LDLRAD4, LDOC1, LGALS3, LGR4, LIN7A, LITAF, LLGL2, LMCD1, LMO4, LSR, LTBP3, LYPD3, LYPLA1, MAP3K7, MAP7, MAPKAPK2, MARCKS, MARK2, MBD2, MCM3AP, ME1, MED13, MMD, MMP15, MMP16,
MPPED1, MSMB, MYO6, NBN, NECTIN2, NFAT5, NFATC3, NFKBIA, NHERF1, NMD3, NME1, NME1-NME2, NME3, NQO1, NSDHL, NUCB2, OAT, OSGIN1, P4HB, PACSIN2, PAWR, PCMT1, PCTP, PCYOX1, PCYT2,
PDCD2, PDSS2, PDXK, PEA15, PERP, PITPNC1, PLA2G4C, PLGLB1, PON2, PPM1D, PPP1R3D, PPP2CB, PRKAR1A, PRMT2, PRPF3, PRPF6, PRR5-ARHGAP8, PSMA7, PSMB1, PSMB10, PTDSS1, PTER, PTGER4, PTK6, PTPN1,
PTPRK, PTTG1IP, RAB32, RAB6A, RAB9A, RAC3, RAMP1, RASGRP1, REV3L, RIGI, RND1, RNF11, RNF114, RPH3AL, RPL10, RPS12, RPS6KB1, RRAS, RTN3, S100A10, S100A11, S100A8, SAP30BP, SCNN1B, SCO2,
SCPEP1, SDC1, SEC14L1, SEC63, SESN1, SGPL1, SIRT7, SLBP, SLC12A2, SLC24A3, SLC2A4RG, SLC35A1, SLCO4A1, SMARCD2, SMPD2, SMTN, SMURF2, SNX3, SNX7, SOX4, SPAG9, SPATA2, SPINK4, SQLE, SQOR,
SSBP2, SSR4, STAU1, STX16, STX3, SYCP2, SYNGR2, TACSTD2, TAF4, TBPL1, TCFL5, TFAM, TFAP2A, TFF3, TGIF1, TIMP3, TJP2, TLE1, TMSB10, TOB1, TOM1L1, TOMM20, TPD52L1, TPD52L2, TRIB1,
TRMT11, TSPAN1, TSPO, TUFT1, TYMP, U2AF1, UAP1, UBE2V1, USP8, VAMP7, VAMP8, VASP, VDR, WASL, WIPF1, WWP2, WWTR1, ZNF217, ZNF706, ZNF83, ZNF85, ZNF91

Down-regulated or lower (303):
ABCC5 ABCD3 ABCD4 ACADVL ACP6 ACSL3 ACTN1 ACYP1 ADA ADM AGR2 AP3S2 APEX1 APLP1 APOE AREG ARG2 ARHGDIG ASIC1 ASNS ASS1 ATP2A3 ATP6V0E2 ATP6V1D ATR
AURKB AVEN B2M B3GNT1 B9D1 BASP1 BCL11B BEX3 BID BLM BLMH BNIP3 BST2 BUB1B C17orf75 C1QBP CA5A CAPG CCNB2 CCNO CDC14B CDC45 CDKN3 CHD3 CIB1
CKB CLPX CMAHP CNOT7 COL1A1 COL9A2 COPS2 CORO1A CRABP1 CREM CSK CTDNEP1 CTSD CYBA CYP2B6 DDX1 DEFB126 DEGS1 DENND2B DFFA DLX4 DNALI1 DNM1 DOC2A DPH1
DPYSL2 DPYSL4 DUSP2 DVL2 EFNB3 EIF2B2 EIF3J EIF4A1 EIF5A ELAC2 EML1 EMP3 ENO2 ENTPD5 ENTREP3 ETV5 EXT1 FAM117A FANCA FES FKBP1B FKBP3 FOS FUT8 FXN
FZD2 GALNT1 GCA GEMIN2 GFRA1 GMPR2 GPER1 GPHN GRK5 GSTZ1 GUCY1A2 HERC2 HEXA HILPDA HIP1 HLA-A HLA-B HLA-C HMG20A HMGCL HMOX1 HOXA5 HOXB7 HTRA1 IARS1
IDH2 IDH3A IFITM1 IL27RA IRS2 ITGA2B ITGAE ITPRID2 KIF23 KLHDC2 KPTN LAMB1 LAMC1 LGALS3BP LINC00597 LTB4R MACF1 MACROH2A2 MAFB MAGED4B MAN2C1 MAPK6 MARS1 MCM2 MDK
MFAP1 MFAP2 MGAT2 MICB MIS18A MORF4L1 MPDU1 MPI MRPL3 MRPL40 MRPL46 MTX1 MXRA7 MYL6B NBAS NDRG1 NFATC4 NFS1 NGRN NMB NME4 NPY1R NRGN NUP88 NUSAP1
OAZ2 ODC1 OXA1L P2RX4 P2RX5 PABPN1 PAFAH1B1 PAM PAPSS2 PARP2 PCCB PCDH9 PCK2 PCM1 PCOLCE PCOLCE2 PCP4 PDE4A PDE9A PDGFRL PDIA2 PFKFB3 PFKM PFN1 PHGDH
PILRB PKIG PKM PLIN2 PLOD2 PNKP PNMA1 POGLUT1 POLE2 PPIB PRAME PRC1 PRMT5 PRPF8 PRSS23 PSMC6 PSMD11 PTP4A1 QPRT RAB31 RAD21 RAI14 RCN1 RFC4 RFXANK
RIPPLY3 RNASEH1 RNF7 RPA1 RPRM RPS17 RPS29 RPS6KA3 RPS7 RRM2 RUVBL1 S100A4 SACS SAV1 SDF2L1 SERF2 SGCB SGCG SHMT2 SIAH2 SIVA1 SLC16A1 SLC25A11 SLC26A2 SLC27A6
SLC2A1 SLC39A6 SLC6A14 SLC6A8 SLC7A11 SLC7A5 SLIT2 SMAD1 SNAPC5 SNX6 SORD SPAG7 SPG21 SRSF5 STAG3L1 STC2 STOML1 STX8 SULT1A1 SUPT16H SYT17 TAF10 TAF2 TCIRG1 TFDP2
TIMM9 TLE3 TNFSF13 TOPBP1 TP53BP1 TP53I3 TPM1 TPM2 TPST1 TSPAN3 TSPAN6 TST TUBGCP4 TYRO3 UBE2L3 UBE2L6 UBE3A UCP2 UPF3B USP13 VPS33B VTI1B WARS1 YWHAQ ZNF106
ZNF232 ZNF24 ZNF410

Study: GSE57627
